Organism: Homo sapiens
Source: Enrichr library L1000 Kinase and GPCR Perturbations
Set type: genes differentially expressed after knockdown, knockout, mutation or overexpression of the named gene
Resource: https://clue.io/

Up-regulated or higher (300):
AAMP, ABHD6, ABLIM1, ACSM1, ACTR10, ACVR1B, ADAMTS6, AKAP13, ALDH3B2, AMZ2, ANGPT2, ANKRD7, AP1AR, AP4E1, ARHGEF38, ARHGEF9, ARMCX4, ARSJ, ATF6, ATP2B3, ATXN3L, ATXN7L1, AVPR1A, B9D1, BIN3-IT1,
BMX, BPNT2, BZW2, C1orf54, C8G, CACNA1F, CALM1, CBX4, CCDC177, CCDC186, CCDC82, CCL20, CCL22, CCRL2, CDK5R1, CDKAL1, CDON, CEBPZ, CHAT, CHMP1B, CHORDC1, CHRNA2, CHRNA3, CLCA4, CLDN14,
CNDP2, COX7C, CPEB3, CPLX2, CPT2, CRISP1, CSNK1G1, CSRNP3, CTAGE11P, CYP2E1, CYP2U1, CYSLTR1, CYSLTR2, CYTH2, DCLK2, DEFA5, DKKL1, DLGAP1, DLGAP4, DNAAF1, DNAJC4, DOP1A, DYRK1B, EIF2AK3, EIF4G1,
EPCIP, ETV3, EXOC5, EXOC6B, EXOSC1, FAHD2A, FARS2, FASTKD4, FBXL8, FBXW10B, FCGR1A, FCGR3B, FEZF2, FMO6P, FN3KRP, FNDC8, FOXC2, FOXD3, FRAT2, FRMD1, FRMD4B, FXR1, GAA, GABRA6, GAPDHS,
GARNL3, GAST, GEMIN7, GFM1, GM2A, GPR135, GRK4, H1-6, H4C8, HBS1L, HCLS1, HCN4, HCRTR2, HDGFL3, HEY2, HHLA2, HIF3A, HMGN4, HPCAL1, HSPA9, ICAM1, IL10, ILKAP, INPP5K, INSL6,
ITSN1, JCAD, KCTD20, KEAP1, KIF25-AS1, KIRREL1, KPLCE, KRTAP2-4, LAPTM5, LARP7, LCMT2, LIN37, LINC00260, LOC100093698, LOC100128640, LOC100130354, LOC100131298, LOC100287483, LOC100506935, LOC440792, LRRC36, LYPLA2P1, MAGEB4, MAP3K11, MAP4K1,
MC4R, MECOM, MED13L, METTL1, MGC2889, MLLT10, MLNR, MPHOSPH6, MRPL58, MRS2, MSH4, MSH6, MUC7, MYCT1, MYG1, MYL6, MYO3A, MYO7B, MZT2B, N4BP2L2-IT2, NAPG, NBR2, NDUFAF7, NDUFB7, NEU2,
NGB, NHERF4, NIPAL2, NOL7, NOS3, NOX3, NPAP1, NPBWR2, NPVF, NR2F6, NTSR2, NXF2, NXPH4, ONECUT1, OPRD1, OPRM1, OR10H3, OR1A2, OR2C1, OR2F2, OXCT2, PAX7, PCDH11X, PCDHB8, PDCD6,
PDE3A, PDE6G, PHF14, PIP5K1A, PITPNM3, PIWIL2, PLA2R1, PMFBP1, POU2F3, PPAN, PPIAL4A, PPP1R13L, PRDM10, PRPS1L1, PRPSAP1, PSD4, PSMC6, PTMS, PTTG2, PURG, R3HCC1L, RAB27B, RAB6A, RAD21L1, RASSF8,
RBMXL2, RCAN3, REPS1, RFC1, RHBDL1, RHEB, RPS3A, RS1, RSRP1, RXRB, SCGB1D1, SENP7, SEPTIN6, SESN1, SGK2, SHANK2, SIRT3, SLC16A10, SLC25A42, SLC2A10, SLC2A4, SLC6A2, SLC7A10, SLC7A4, SMAD5-AS1,
SOS2, SOX15, SOX5, SP3P, SPAM1, SPINK1, SPTBN5, SPTSSA, SRR, STAM2, SULT1B1, SYNM, TAAR5, TAS2R13, TAT, TBX19, TF, TGFBR1, THRAP3, TK2, TPP1, TPSD1, TRMT11, TRPM1, TRPV4,
TTLL5, TULP2, TXNDC9, UCP1, USP34, UTP18, VPS26C, VPS50, WASL, WRNIP1, ZCCHC14, ZMYND10, ZNF154, ZNF204P, ZNF287, ZNF407, ZNF440, ZNF467, ZNF550, ZNF682, ZNF695, ZNF780B, ZNF81, ZNF835, ZNRD2

Down-regulated or lower (300):
AVEN, DYRK1A, PSPC1, PIGB, MYO1A, SNAI1, ADAM2, OLFML2A, OR1F2P, POU6F1, RASSF7, TAF6, NUDCD3, FAM186A, LIME1, CD24, IL5, TMEM238L, SMG5, PAPOLG, TCP11L1, PIP5K1B, CLSTN1, IKBKE, TMPRSS4,
FARSA, FRAS1, SCTR, ARFGAP2, SCGB2A1, AGRN, TSBP1, IKZF4, ADAM19, LENEP, TYW1, TMED7, GRTP1, TMPRSS2, WDR18, LOC282997, CLCC1, GP1BA, TBX6, NCAPH, KRT37, KIF23, GLI1, CNGB3, GIGYF2,
KIR2DL2, SNAPC3, EFNA5, UBA52, LILRA1, TNFRSF8, INKA2, BAG3, CYP4F11, DAAM2, HRH4, ALG12, FKBP9, GDNF, FABP2, TTLL3, RNF126P1, IL5RA, PSG7, CABP5, AMPD3, RAB11FIP3, EHBP1L1, RXFP3, ADAM12,
SH3TC2, LARGE1, DNAJB12, ATXN2, MGAT5, UBE2A, PSME4, RPL35A, AZGP1P1, CTAGE1, SIRT7, LOC100507009, PIGK, HMGXB3, PZP, EPHB3, ACTL7B, DLG1, SH3GL1, LINC01711, MKKS, NASP, CPSF1, PGAP2, MITF,
OR10C1, LOC100506469, HTR1E, PADI4, SPPL2B, RPS12, KDELR2, IRGC, GPSM2, TLE6, DHRS7B, DUSP13B, RUNX2, BTD, HOXC13, ALG13, CEMIP2, YIPF1, CASP6, CRNKL1, HERC3, IL26, KRTAP5-9, MAP7D3, KSR1,
CDH8, COL18A1, PIN1P1, FXN, RABIF, DES, PPFIBP2, GTF2A1, EDA2R, KNL1, FDX1, U2AF2, SRSF4, APBB2, VRK1, NACA2, SETD4, RPP38, NAA16, PRMT8, INTS14, GP6, AKAP3, S1PR1, SCN10A,
CENPU, SGCA, SUPT4H1, TGM3, MAP7, SLC5A5, TNXB, LRRC14, FOSL2, AGTPBP1, ZBTB18, NAA80, SLC35F6, SRD5A1, PRKN, DRD3, ZIC4, PANK4, SMG6, GYS2, SP140, VSTM4, LRFN4, CDC25C, CBLN1,
SDHC, ANXA2P1, IFNA6, OR5I1, PHF24, PCBP2, THEM6, AOC2, MYL11, CYP3A43, DHX8, DCAF11, GSN-AS1, TMSB15B, SPTA1, SEMA6C, PHF1, CCNB1, RNF5, ZMYM3, HEG1, NLGN4Y, NTF3, PRDM16, CEP97,
OR7E24, SERPINB10, MAP3K9, CACNA1S, NABP1, SETD5, PDGFRB, BNIP2, RANGAP1, R3HDM2, BHMT, IRS2, SBF1, SLC39A2, GPR65, PSG1, ZNF132, OR1A1, AMBRA1, UNC93A, ZNF358, USP49, CER1, LILRB1, ZSWIM8,
KCNA4, PPP1R10, YBX3, SCN4A, CCHCR1, LINC00312, TATDN2, TNFRSF11B, MATN3, PDS5B, GRM6, LRRC37BP1, PRPF38B, GINS3, GATAD1, SORBS1, SH3BP2, NSUN7, PILRA, KCNJ14, HECTD4, RPSA, ANGPTL7, KCNIP2, CIC,
HPGD, PRDM2, TMEM14B, SLC14A2, SMAP1, TSPOAP1, FILIP1L, JPT2, TSN, KANK1, FBXO42, MSX2, FANCI, WNK1, ZNF426, TCF25, SPACA1, GYG1, LEPR, PPP4R4, MYF6, CYLC1, ADGRE3, CSPG5, ZBTB22,
NPR2, NOL6, DMC1, ELOVL1, NCLN, TAS2R7, PES1, HUNK, LRRC47, NUP210, ZSCAN16, FAM106A, NR1H2, IPO5, CACNG1, ADCY6, ATOSB, JAK3, LTBR, PIEZO1, SLC43A1, AKAP4, NIN, CTNND2, SEC24C

Gene set: OPN3 knockdown 96h HA1E
